Silenced gene: IFT27
Species: Homo sapiens
Database: CM4AI KOLF21J CRISPRi Gene Perturbation Atlas, Harmonizome

Up-regulated genes (182):
POTEI VN1R2 PRG4 SNX30 SACK1E LSM14A CREB3L3 NRSN1 ERVW-1 AGAP2 POTEE FAM90A1 KCNK15 ZCCHC12 GJA10 TRIM31 DPY19L2 SMAD3 DEFA5 C22orf31 PI16 RHBG MYLK4 RWDD4 NYX
RRAD GBP6 P2RY2 ANGPTL3 GUCY2F GUCY2D IL22RA1 THTPA TUFT1 ACSM1 NR2C2AP CARD18 CACNA1S ASAH2 STRADA MIA CST11 GPAT4 ALG10B C1orf141 MROH6 GRAP2 IL4 ZHX1 HTRA4
CCNJL ZNF233 H3C14 FASTKD1 PTH ZNF24 KCNJ9 CDH19 ZC3H12D SYCP2 CALHM5 ACOD1 POMC IL1R1 LCN12 IRF8 IGFL3 MSMP MISP OR5P3 APOH INSR HSD17B12 FRMPD1 C11orf16
ZNF304 DEFB124 TMEM198 CRYGN PRSS41 TRPM5 MERTK C10orf90 SLC4A9 ADAT3 PDZD9 SGPP2 ARB2A ZNF184 OR56B1 SLCO2B1 LURAP1 RPA4 CIMIP7 SPDYE9 CCL25 TMED3 DCTN3 MPL COL19A1
DAPK3 BOLA2 GBA3 PRM3 ENDOU SPATA31H1 GALNT5 CA5A CFAP20DC PDF CSPG4 SZRD1 GSC SMC5 EVC ZMYND10 C10orf53 SQOR BTBD16 GSDMA DBP C1orf105 DLK2 KCNA7 CARD16
COL4A1 GRAPL TNMD IL19 MSH5 KRT16 VNN1 POU4F1 CBLN3 PHF14 CHAD OR6J1 OPN1SW CNPY4 SERINC4 ERICH6 NUGGC KLF1 PLAAT2 PTPN20 ADRB1 CPZ HAO2 CLPSL2 PANO1
TTLL8 ELAC1 DISP2 OR10G3 OPN4 LMO3 CLDN5 FAIM2 HGF ZBTB49 TMEM275 LRRN4 ZAN SLFN11 RBM24 DMTN GPR26 BAIAP2L2 CHRNG CCDC9B PIGA SLC22A7 CENPU TMEM215 SPMIP1
CAPN9 FOXC1 PDK4 GRP TAGLN3 SLC25A47 CLEC19A
